# Azauridine-1500 mg/kg in CMC-Rat-Kidney-5d

Organism: Rattus norvegicus
Source: Enrichr library DrugMatrix
Set type: genes differentially expressed in rat or human cells and tissues after a compound
Resource: https://ntp.niehs.nih.gov/drugmatrix/

Up-regulated or higher (315):
Nme3, Mrps25, Igfbp2, Tmem256, Cox7a2l, Cuta, Serp1, Erlin1, Gclc, Rpl23, Vkorc1, LOC302085, Acaa1b, Ntmt1, Gsta2, Apcs, Acsm2, Ctdsp1, Laptm4b, Hexa, Gstp1, Acadl, Pah, Serf2, Cops4,
Slc22a12, Trappc1, Chd1l, Hspe1, Mtarc2, Ephx2, Thnsl2, Ptgds, Clp1, Pgam1, Cnot8, Npc2, Hpcal1, Mrpl30, Tpt1, Ikzf5, Crat, Pef1, Nme2, Spcs3, Plac8, Ugdh, Csad, Hpgd, C18h18orf32,
Prdx1, Dram2, Clpp, Bkgd, Slco1a8, Ndufs7, Ethe1, Uap1l1, Etf1, Ak4, Dus1l, Rab5if, Pck1, Nr1h4, Kgd4, Rpsa, Neurl2, Galnt11, G3bp2, Cyp4a8, Rpl29, Sat2, Csde1, Glyatl2, Ldhb,
Cox5a, Ctsl, Cnn3, Tubb4b, Mpst, Swi5, Ndufb11, Depp1, Cmbl, Banf1, Tmem183a, Eif4g2, Lamp2, Bnip3l, Eif3g, Hspa8, G6pc1, Slc6a18, Rtl8a, Zfand6, Coprs, Rdh16, Bri3, Lhpp, Tsen34,
Cyp2e1, Eci3, Auh, Arpc1a, Adhfe1, Abat, Atp5mc3, Atp1b1, Prxl2b, Tns1, Ndufb5, Slc6a8, Ddx6, Pdzd11, Ftcd, Tnfsf12, G0s2, HIAT1, Cxcl16, Alad, Nit1, Adh1c, Txn1, Camk2n1, Mrps33,
Dpp7, Crb3, Ak3, Oxa1l, Palm2akap2, Slc38a3, Anapc11, Khk, Uhrf2, Cotl1, Sgta, Hikeshi, Dcxr, RGD1561181, Exosc5, Abhd14b, Lamtor1, Cryz, Urm1, Slc25a10, PTHR1, Nipsnap1, Ccng1, Snx5, Apoe,
Isoc2b, Ak2, Copg1, Cdip1, Klk1b3, Ankrd37, Mrps23, Gatm, Ets2, Npm1, Gamt, Rbbp7, Chmp5, Raly, Slc22a5, Wtap, Arl6ip5, Fbxw5, Pold4, Apoo, Rhoc, Sephs2, Lyplal1, Bdh2, Gpbp1,
Rps3a, Cisd1, Mpp1, Agtrap, Dusp7, Galm, Gdi2, Calml4, Trappc6a, Cox14, Manbal, Stmn1, Park7, Trim28, Naxd, Fahd2a, Haao, Lactb2, Arid2, Fbp1, RGD1564906, Pacc1, Rps8, Pyroxd2, Ap2m1,
Hadh, Slc25a45, Snx2, Lypla1, Psmb7, Lad1, Ndfip1, Plpbp, Clpx, Phb2, Macrod1, Lrpprc, Slc7a9, Ccdc22, Cpq, Pbld1, Hpn, Nudt16l1, Ing4, Calb1, Gpx3, Larp4b, Emc3, Plbd2, Ces1c,
Uso1, Bsg, Bbs2, Bex3, Atp5mc2, Ltap1, Gdf15, Fah, Glb1, Dnpep, Atp5f1a, Acat1, Pkig, Tmbim6, Rps17, Pecr, Mrpl16, Pdk2, Tst, Psma6, Oplah, Psat1, Dpys, Mrpl15, Comt,
Rbp1, Grhpr, Rbpms2, Gchfr, Srsf5, Iah1, Fcf1, Glul, Eml2, Rab17, Plau, Clta, Rpp14, Tcea3, Nrep, Eef1b2, Cd63, Hoga1, Fbxo9, Lrpap1, Hspa4, Slc22a1, Cops6, Atp5po, Rnls,
Scnm1, Atp6v0b, Tmlhe, Mrpl9, Retsat, Tmem205, Pttg1ip, Ptpn11, Spp2, Pdzk1ip1, Sult1c2a, Epcam, Wdfy1, Folr1, Gadd45gip1, Ranbp1, Sdhb, L3hypdh, Tmem147, Mrps12, Esd, Slc22a18, Cog2, Aldh6a1, Mrpl21,
Nop53, Cstb, Dynlt3, Polg2, Vwf, Use1, Ndufa10l1, Ren, Eif2s2, Mif, Dmgdh, Agxt2, Cib2, Cth, Ammecr1l

Down-regulated or lower (285):
LOC685548, Ltbp4, Irf7, Slc17a5, Alas2, Rida, Stat3, Scp2, Fxyd2, Nudt4, Rufy1, Aspg, Stk10, Rnh1, Cox18, Rpl39, Fahd1, Tpm4, Rhoa, Spon1, Cltrn, Egf, Nid2, Canx, Osbpl9,
Umod, Flna, Lage3, Gclm, Enpep, Dab2ip, Pxmp4, Upb1, Faap24, Ndufv2, Dynll1, Eif4a1, Slc25a30, Ivns1abp, Pcolce, Kmt2b, Septin4, Nap1l4, Col6a3, Ccdc47, Mpdu1, Emc2, Tmem50b, Sptbn1, Trak1,
Acadvl, Adora3, Kdelr1, Cmtr1, Tle2, Lamtor2, Gbe1, Cycs, Prph, Tln1, Mat2b, Tagln, Mgat3, Echdc1, Gpm6a, Cxcl12, Nr0b2, Atp6v0e2, Khdc4, Slc7a12, Lyz2, Tcp1, Pabir1, Cx3cl1, Pnpla2,
Marchf6, Rnf5, Rarres2, Clcnka, Cavin3, Cox10, Fat1, Nedd8, Fth1, Clcc1, Nedd4, Atp5mf, Dync1li2, Uqcrc2, Aadat, Herpud1, Cdo1, Tff3, Col4a1, Churc1, Micos10, Reck, Akr1b1, Gstt3, Ca3,
Tmed7, Vps51, Hsd11b2, Defb1, Fbln5, Dao, Csrp1, Anp32a, Itgb1, Smad5, Atp5f1d, Tnc, Ppp2ca, Ndufb10, Stt3b, Mrpl17, Sert1, Ppp2cb, Ctss, Slc31a2, Hipk1, Cxxc5, Samm50, Anpep, Pmpca,
Rps20, Copa, Gal, Golga7, Ndufa5, Rpl6, Osgin1, Ldhal1, Vim, Fbxw11, Plcg1, Ube2b, Srsf11, Slc6a12, Hnrnpk, Zbtb7a, Cd74, Cp, Cox7b, Igsf11, Gldc, Odc1, Inhbe, Mpc1, Sub1,
Coq8b, Anxa5, Gsta3, Copz1, Hnmt, Acadm, Acta2, Fabp4, Tacr1, Lamp1, Hrg, Plod2, Timm17a, Kmo, C13h1orf116, Wbp2, Eif5, Myh9, Rbis, Cpt1b, Amfr, Psmb3, Ube2g2, Coa5, S100a4,
Washc5, Popdc2, Zfp354a, Slc22a2, LOC690109, Ctsh, Col18a1, Etnk1, Macroh2a1, Tmed2, Tmem50a, Selenop, Ndufb8, Rac1, Rpl10a, Psmd2, Perp, Capn15, C1qc, Sod2, Rbm10, Sparc, Dio1, Mmp2, Slc3a1,
F5, Dusp2, Nedd4l, Thap4, Arrb2, Cdc50a, Slc4a4, Dstn, Pi4ka, Nat8f3, Pklr, Uba2, Rps15, Slc38a2, Ccn2, Aifm1, Urod, Vps25, Tceal9, Rpl12, Cela1, Zfp36l1, Dcn, Gadd45a, Nptxr,
Hmgn1, Serping1, Nherf1, Fam20c, Hspbap1, Itm2c, Add3, Grem1, Ppp1r1a, Sdhd, Mgp, Cyb5a, Acy1, Lgals3bp, Rfx7, Abca2, Smpd1, Fkbp5, Arf4, Ndufb7, Furin, Lrp2, Ip6k1, Nr2f2, Akr7a3,
Gsap, Spp1, Dapk1, Ucp1, Ostf1, Pitpnb, Kcna2, Cidea, Ibsp, Tmem14c, Hmga2, Mfn2, Prkra, Ppfibp1, Uqcrh, Rps11, Wls, Cryab, Dars1, Vdac2, Adi1, Ldha, Nme1, Hao2, Pnp,
Tardbp, Mgll, Nisch, Ppp1r1b, Glod5, Tpm2, Anxa1, Acaa2, Pfdn2, Rnf19a
